Organism: Homo sapiens
Source: CM4AI KOLF21J CRISPRi Gene Perturbation Atlas, Harmonizome

Up-regulated genes (210):
AADACL3, AADACL4, ACE2, ADAD2, ADAP2, ADH1A, ALDOB, ALOXE3, AMPD1, ANGPTL5, ANO6, ANXA8, APOBEC3H, ARHGAP15, ATG4D, ATP5MC2, ATP6V1F, BDP1, BEND7, BHLHA9, C17orf100, C3, CA7, CAVIN2, CBLN3,
CCER2, CCND3, CD226, CEP78, CFAP126, CFP, CH25H, CHCHD7, CHN2, CLEC4G, CMTM2, COA3, COA6, COXFA4, CPB1, CRACDL, CRH, CTRB1, CX3CR1, CYP3A4, CYP3A43, CYP4F12, DDX17, DERPC, DLX3,
DMRT2, DMRTB1, DRC11, EDA, EEF2, EFCAB9, EIF6, EOMES, EPPK1, ERICH3, ERMN, ETV3L, FAM24B, FGF23, FOXP3, FPR1, GABRA1, GBP2, GFI1, GH1, GJD4, GLIPR1L2, GLOD5, GLYATL3, GNRH2,
GSTT4, HEATR5B, HES3, HES7, HHATL, HIC1, HLF, HOXD1, HTR6, ICA1, ICAM5, IFI35, IL1R1, IRX1, IRX5, ISX, ITGAM, KATNBL1, KAZALD1, KCNA1, KCNE5, KLHL34, KRTAP5-11, LAMB4, LDHC,
LITAFD, LRRC10B, LRRC71, LRRC73, LYL1, MBLAC1, MEOX1, MICB, MLH1, MOB1B, MSANTD3, MSLN, MTCL2, MUSTN1, MYADML2, MYLK2, MYO16, NACC2, NCR3, NEU4, NKD2, NLRP3, NPBWR1, NR1H4, NRROS,
NUDCD2, NUGGC, OR14A16, OVOL1, P2RX5, PDHB, PDLIM5, PIM1, PIWIL1, PLA2G2C, PLCH2, PLEKHD1, PRDM6, PRM1, PRR22, PSG9, PSKH2, RAG2, RASGEF1B, RBM10, RCVRN, RGCC, SDS, SEC22C, SELE,
SERPINA11, SF3B6, SFTPD, SFXN3, SGCA, SHC4, SHOX2, SI, SIGLEC15, SIRPB2, SLC16A11, SLC22A13, SLC23A3, SLC45A2, SLC46A3, SMLR1, SOX2, SPATA45, SPATA46, SPINK4, SPRYD3, SRARP, SRSF4, ST6GALNAC1, STK32C,
SYBU, SYT15B, TBC1D10A, TBP, TBXA2R, TEX48, TIGIT, TLNRD1, TLR1, TM4SF1, TMEM86B, TMPRSS15, TMPRSS4, TMUB1, TNFSF14, TNNI2, TPTE, TREX2, TSNAXIP1, TTR, UBE2S, UGT1A6, UGT2A1, UPK3A, UTP6,
VPS52, VSTM1, VSX2, VWA7, WFDC6, ZNF160, ZNF25, ZNF285, ZNF471, ZNF7

Silenced gene: IL13RA1
